Experiment: NANOG OE HUMAN GSE34920 CREEDSID GENE 1421 UP
Species: Homo sapiens
Database: ChEA3 benchmark signatures
Content: genes that go up after a single transcription factor is knocked out, knocked down or overexpressed (GEO study)

Genes (278):
ACTA1, ACTG1, ADAMTS1, AHR, AIRE, AK4, AKR1C3, AKR1D1, ALDH9A1, ALDOA, ANKRD35, ANP32B, APP, ARHGEF6, ARPC3, ATP5PD, ATP5PF, ATP6V0E1, ATP6V0E2, ATP6V1A, ATP6V1F, BEX3, BNIP3, C2CD5, CA4,
CAP1, CAVIN3, CBR3, CCR6, CD81, CDAN1, CDCA7, CDH2, CDH3, CDKN3, CEMIP2, CFL1, CHFR, CHST7, CLC, CLIC1, CLPTM1L, CMAS, CMC2, CNTNAP2, COMMD7, COX17, COX4I1, COX6A1, COX6B1,
COX7A2, COX8A, CST1, CSTB, CTDSPL, DLL3, DNAAF11, DPPA3, DPPA4, DUSP5, DYNLL1, EBPL, EFNB2, EIF3F, EMC7, ENO1, ENTREP1, ETV4, ETV5, EZR, F2R, FABP5, FAM177A1, FARSB, FBN2,
FKTN, FXYD5, GABARAPL1, GABPB2, GAL, GCHFR, GDF3, GJC1, GLDC, GLRX, GLTP, GOLGA6L6, GSTO1, GSTP1, GUK1, GYG1, H2BC12, H3P6, HEXB, HIGD1A, HINT1, HSBP1, HSP90B1, IDH1, IFITM1,
IFITM2, IFITM3, IGFBP2, IL18, INIP, IRX4, ITGB5, ITIH5, ITM2B, ITPR3, JAM3, JARID2, KCNH6, KCNK12, KLKB1, LAPTM4B, LCP1, LDHA, LEFTY1, LEFTY2, LGALS1, LILRB1, LILRB3, LMO4, LRFN5,
LRRC74BNL, LY6E, MANF, MAT2A, MGST3, MIF, MKRN1, MLLT11, MRPS11, MSRB2, MT1A, MT1E, MT1F, MT1G, MT1H, MT1X, MT2A, MTCH1, MYL12A, MYL12B, MYL6, NCOA4, NDUFA8, NDUFB3, NETO2,
NFE2L3, NODAL, NPC2, NPTX2, NUCB1, OCIAD2, OR52A1, ORC6, OST4, PBX3, PDCD6, PDCD7, PDE4C, PDHB, PFN1, PGK1, PGM1, PLIN2, PNPT1, POLE4, PPP1CA, PPP2R2C, PRDX5, PRNP, PROM1,
PRXL2A, PSAP, PSMA6, PSMB1, PSMB2, PSMB6, PSMC1, PSMD10, QPCT, QPRT, RAB25, RAB31, RAB7A, RALB, RAMP2-AS1, RBP1, RGS17, RHBDF1, RHEB, RHOC, RHOU, RN7SL1, RNASET2, RNF7, ROCK2,
ROMO1, RPL11, RPL39, RPL7L1, RPL8, RPLP2, RPS14, RPS19, RPS24, RPS8, RRAGA, S100A10, SAT1, SC5D, SCG5, SCGB3A2, SCRN1, SEC61G, SELENOW, SEM1, SEMA6A, SERPINE2, SGK1, SHCBP1, SLC16A10,
SLC16A12, SLC16A3, SLC44A4, SLC66A2, SNAR-A1, SNRPF, SPINT2, SPOCK2, SPP1, SRSF4, SRSF9, STC1, SUCLA2, TAFA2, TBCA, TCL1B, TFAP2C, TFPI, THY1, TKT, TMA7, TMBIM6, TMEM123, TMEM158, TMEM258,
TMEM98, TMSB10, TMSB4X, TNC, TOMM7, TPST2, TRAM1, TRIML2, TSPAN9, TUBB2A, TUBB2B, UBA52, UCA1, UCHL1, UPP1, UTF1, VAMP8, VENTX, VIM, VPS29, VSNL1, WARS1, WBP2, YJU2B, YWHAQ,
YWHAZ, ZNF486, ZNF674
